Organism: Homo sapiens
Source: CM4AI KOLF21J CRISPRi Gene Perturbation Atlas, Harmonizome

Up-regulated genes (230):
HHEX, TLR7, HS3ST6, SPMIP1, DMP1, CHRFAM7A, DPP6, FOXN4, ATP13A4, NIPAL4, NFE2, DENND5A, CFAP65, KRTAP8-1, GJD2, SLC7A13, UNC93A, SPAG4, FOXR1, SLC51B, BCL2A1, VWA3A, SELPLG, ENC1, SLC34A3,
GSR, C10orf90, ERMAP, GRIA2, ARRDC5, GNLY, CEP15, CSRP3, ZAR1, SPAAR, LRRC24, OTOF, PRSS58, RHOXF2, DBH, SCAP, TAS2R20, STX11, GMFG, EFCAB12, CAPN9, RNF228, GJC2, PAK1, KCNG3,
SPEF2, FILIP1, ALOX15B, TNRC6A, NHLRC1, KCNU1, FAM186A, TTC7A, SPOCK2, TMEM121, SLC12A8, GPR149, KISS1R, ZNF679, MEGF8, LOC124903317, CFAP119, PDC, H2AJ, OC90, MUC5B, SLC22A7, TCF21, SPATS1, LHFPL7,
SETD6, IRGC, SLX1A, TAS1R1, RIC1, PPP1R3G, HHIPL2, ZNF789, GNGT2, TMEM42, SLC10A6, ARMH2, BEX2, NANS, HSD17B8, TBPL2, HSPA14, ADCY4, SLC39A5, ZNF565, GFOD2, MR1, LEP, CXCL1, SPDYE9,
ZC3H11C, OR56A1, PUS1, LOC122526780, NLRP8, DDTL, CHRNB3, ADAT3, HYI, C1orf162, MTRES1, NRAS, CLCA1, SPACA4, FGD2, PADI6, PCDHGA6, INSYN2A, LYVE1, CYP26C1, ARR3, BMPR1B, CELA3B, FBP2, COX7A1,
C20orf204, ABCB4, PROM1, PLEKHS1, HIGD2B, FMO2, CLDN2, PFN4, RPA4, TKTL1, TP63, CFAP97D2, CLXN, LY86, CIMAP1D, PER3, TTC24, SMIM14, FBXL13, ENTPD8, TRAM1L1, MYLK2, NOX1, HAO2, ISLR,
RAB28, RFK, RHBDL2, THRSP, SSMEM1, MNX1, TNFSF8, H2BW2, GK, UPB1, BMP3, C18orf63, MUC20, MYO7B, IMPG2, ALX4, SMIM40, TPBGL, OR9H1, GLOD5, ALOX15, H2BC26, BTK, GOLGA8R, DGCR8,
PROZ, ADRA1B, TBX1, PRDM12, ABHD17B, CDC45, KAZALD1, ZAR1L, OSR2, CASD1, DIS3L2, RGS8, PTGER2, XKR3, SPINK4, FCN3, ABCA10, MAGED4B, CFB, FPR3, IL22RA2, HECW2, CRNKL1, TMEM212, SPATA9,
CFAP126, IBSP, ST6GALNAC2, ZSCAN5B, ALX1, LECT2, PLEKHA5, LGALS1, QNG1, DPP10, SPDYE5, SPINT4, SYTL3, SNX14, PABPC1L2A, MYDGF, MOSPD1, EDAR, MS4A5, C20orf173, OR2L2, EPB41L2, IHH, F9, ARFGAP2,
CD6, TMEM31, CIMIP6, ZNF648, KCNH3

Silenced gene: HOXB1
